Gene list: Disopyramide
Species: Homo sapiens
Database: Enrichr library LINCS L1000 Chem Pert Consensus Sigs
Set type: genes differentially expressed after treatment with a drug or compound
Resource: https://maayanlab.cloud/sigcom-lincs/#/Download

Up-regulated or higher (247):
AASDHPPT, ACAA2, ACOT13, ACOT9, ACP5, ACSL4, ADGRF5, ADH1B, ADH5, ADK, ADM, AHR, AKIRIN1, ALDOA, ALG5, AP1S1, ARHGAP15, ARHGDIA, ARHGDIB, ASPN, ATP5PF, AURKA, BEX4, BIRC5, CAMK2N1,
CD48, CD52, CD53, CD58, CD86, CDC20, CDKN3, CFI, CGRRF1, CLDN10, CLEC2B, CLEC7A, CLIC5, CNIH4, COL10A1, COMMD8, COMT, COPE, COX17, COX6B1, COXFA4L2, CXCL14, CYB5R4, CYCS, CYTIP,
DCK, DCXR, DLC1, DMAC2L, DNASE1L3, EAF2, EDN1, EEF1E1, EIF3I, EIF4E, EIF4EBP1, EIF5A, EMP1, ENC1, ETS2, EVI2A, EXOSC5, F2RL1, FGFR3, FKBP14, FSCN1, FST, FXN, G3BP1, GAPDH,
GEMIN2, GEMIN6, GGH, GINS2, GOLT1B, GOT1, GPN1, GPR65, GPRC5A, GPX3, GSTO1, GTF2H5, GUCY1A1, GUK1, HBD, HCLS1, HDAC9, HIGD1A, HOPX, HOXB6, HOXB7, HSD17B2, HTRA1, HYAL1, ICAM2,
ID1, ID3, IFRD2, IGFBP3, IGLL1, IL7R, ISOC2, ITGAE, LAD1, LAMP5, LEPROTL1, LMO2, LPL, LRRC15, LSM1, LSM6, LSP1, LY86, LY96, LYPD3, LYPLA1, LYRM4, MAGEA3, MAGEA6, MAL,
MAT2B, MCUR1, MFAP5, MIS18A, MRPL15, MRPL22, MRPL39, MRPS12, MRPS18B, MRTO4, MS4A4A, MSR1, MT1E, NDUFB5, NME1, NME6, NMU, NNMT, NPTX2, NPY1R, NR1D2, NRIP3, NUAK1, NVL, OIP5,
PAK1IP1, PCK1, PCSK1N, PDZD2, PEA15, PECR, PFKL, PIGP, PLK1, PLPBP, PLS3, PNO1, POLE2, POLR2I, POLR3K, PPA1, PPID, PRDX2, PRDX4, PRKACB, PSMA3, PSMA6, PSMC3, PSMD10, PSMD8,
PTGER2, PTPRC, PTRH2, PXMP2, RABEPK, RAPGEF5, RBM3, RCAN2, RCN2, RDX, REEP5, RFK, RFTN1, RGS3, RGS4, RIDA, RNASE1, RNASE6, RPA3, RPP30, RPP40, RUVBL1, S100A2, S100A7, S100A8,
S100A9, SAMSN1, SDC1, SDC2, SDC4, SELENOW, SKP1, SLAMF7, SLC39A8, SLIRP, SNAI2, SNRPG, SPP1, SSR1, SUMO3, SUPV3L1, TAGLN2, TCEAL9, TDO2, TEK, TEX10, TFAP2A, TFR2, TGFB1, THBS1,
THBS2, THY1, TIAM1, TIMM10, TIMM9, TIMP3, TLR4, TMBIM1, TMEM14B, TMEM158, TMEM176A, TMEM176B, TMEM33, TMEM50B, TPM4, TXNDC9, UBE2E1, UCHL3, UGP2, UPP1, VSIG4, ZNF124

Down-regulated or lower (246):
ABAT, ABCC1, ACADVL, ACTG2, ADCY9, AGR2, AGT, AHCYL1, AKAP17A, ALDH1A1, ALDH1A2, ALDH1A3, AMDHD2, ANKRD10, ANKRD11, ANXA3, APOD, ARGLU1, ARHGEF7, ASAP1, AZGP1, AZU1, BAZ2B, BBS1, CBX7,
CCNL1, CCNL2, CD200, CDK5RAP3, CELSR1, CFB, CFD, CHD7, CHI3L2, CHPT1, CNN1, CNOT4, COL14A1, COL21A1, COL5A2, COL9A3, CPD, CREBBP, CRISP3, CSAD, CSGALNACT1, CSRP1, CTSB, CTSL, CUX1,
CXCL5, DDX17, DDX42, DEPTOR, DES, DLG5, DMPK, DST, DYNC1H1, E2F2, EIF4G1, EIF5B, ELANE, ENAH, ENTPD4, FAM50A, FAXDC2, FBXL12, FCER1G, FCGBP, FLNA, FNBP4, FOXO3, G0S2, GAB2,
GABBR1, GALNT3, GALNT7, GLA, GNA11, GOLGA8A, GOLGB1, GOLM1, GPATCH8, GREB1, GSN, HDAC4, HERC1, HMG20B, HSD17B4, HSP90B1, HSPA5, IGF2R, IGFBP2, IGFBP5, IRS1, IRS2, JAK1, JMJD1C, KANK2,
KBTBD11, KDM6A, KHDC4, KLK2, KLK3, KMT5B, KRT15, LEF1, LGR5, LPP, LRIG1, LRP4, LRRFIP1, LTBP3, LTF, LUC7L3, LYST, MAN2A1, MAST2, MATN2, MGP, MICAL1, MICAL3, MID1, MLPH,
MPPED2, MS4A3, MTMR11, MTUS1, MXI1, MYLK, MYO5C, MYOF, NAV2, NBEA, NBPF10, NCAM1, NCOA6, NFIC, NKG7, NKTR, NKX3-1, NOTCH2NLA, NPIPA1, NR3C1, OGN, OGT, OLFM4, P2RY14, P4HB,
PALLD, PAN2, PBXIP1, PCNA, PCSK5, PDXDC1, PDZK1IP1, PELI2, PENK, PGGHG, PHF20L1, PHIP, PIAS1, PILRB, PNISR, PPFIA1, PRKCA, PTCH1, PXDN, RALGPS1, RARRES1, RASA4, REG1A, REG3A, RERE,
RESF1, RET, RETN, RFX5, RNF130, RNF167, ROR1, RPS4Y1, RSRP1, RUFY1, SCGB1D2, SCGB2A2, SCRIB, SCUBE2, SETBP1, SETD5, SFRP1, SIK3, SLC24A3, SLC7A1, SNX1, SOBP, SOX9, SPEN, SRC,
SRRM2, STC2, SVIL, SYNM, TAOK3, TAX1BP1, TBC1D4, TBL1X, TBX3, TCF12, TCN1, TENT5A, TFF1, TFF3, TGFBR3, TGM2, THOC2, TLE1, TLE4, TMEM131, TNC, TNFAIP2, TNFRSF10B, TPM2, TPP1,
TRAF5, TRIO, TSPYL5, TUG1, UBR4, UBR5, UGDH, USP9X, VAMP1, VAT1, VCL, VPS13B, WDR19, WNK1, WWC3, YBX3, ZBTB18, ZC3H11A, ZDHHC17, ZNF516, ZZEF1
